# ST-057710

Organism: Homo sapiens
Source: Enrichr library LINCS L1000 Chem Pert Consensus Sigs
Set type: genes differentially expressed after treatment with a drug or compound
Resource: https://maayanlab.cloud/sigcom-lincs/#/Download

Up-regulated or higher (245):
ENTPD4, COL6A2, TTC3, ACKR3, EMP2, MKNK2, FCMR, SLC1A1, MT1M, TPBG, LITAF, SAMD4A, P4HA1, TSPAN13, SCML1, ZNF107, DNAJA3, DYNLT3, HEY1, GREM1, NUP58, REEP1, TFRC, ARPP19, TNFRSF10B,
CHPT1, SDC2, GANAB, MORC4, GPI, KRT14, TCEA1, BTG3, VLDLR, EIF2S3, GOLGA8A, CEBPB, SLC6A8, FZD6, HSPA13, XPOT, DNAJC1, HK2, SRPRA, ADAMTS5, SPINK5, C4BPA, HYOU1, SLC6A14, SERINC5,
FAM13A, HSPA5, PRDX2, LTF, N4BP2L2, GNAS, TRAF4, USP13, ATP6V0B, HERPUD1, HLA-DQA1, LONP1, PROM1, MYO1B, NRCAM, HIC2, AKR1B10, PTHLH, SLC3A2, DNAJB9, UGCG, TMED9, SELENBP1, TRIB3, MSH6,
HIRA, UFM1, TRAM1, OPN3, GRB14, NRIP1, CXCL8, ADM, GCLM, LAMB3, PRC1, G0S2, AKR1C2, STC1, ADGRG2, MPZL1, GGH, CXCL1, PSMD2, CREBZF, PKIA, ASPH, ATF4, MUC1, ASNS,
AK4, FKBP11, EIF5A, PDIA3, HILPDA, P4HA2, CA12, NUCB2, NMU, PANX1, CEBPG, HACD1, ALDH3A1, TMEM45A, KRT6A, MAPK6, SNAI2, SLPI, SIAH2, ALDOC, TNC, UGDH, MMP10, CLCA2, CALML5,
MSX1, LEF1, LOX, PDK1, ARHGAP32, HMOX1, CHI3L2, VEGFA, KRT5, DENND5A, SERPINA1, PLOD2, MMP12, SCG5, KYNU, CDH3, EIF2AK3, TMSB15A, ZNF586, TP63, IFRD2, SLC33A1, CLDN1, PEG10, XBP1,
FMO5, STAM, GABPB1, SLC7A1, YME1L1, CCDC47, CHST15, BCAT1, GPC4, LSR, SLC19A2, CHI3L1, ST14, SLC75A1, KRT6B, TKT, PFN2, STUB1, INSIG2, SLC2A1, SLC39A14, TMEM158, CXCL13, PPL, SLC7A5,
F3, SLC7A11, TBC1D9, COXFA4L2, VAMP1, PI3, PDIA6, RORA, CCL20, GPM6B, FGG, TENT5A, ARMCX3, SDF2L1, ERO1A, RAD23B, LMO4, ENO2, PLCXD1, UAP1, MTDH, MMP9, CKAP4, AMPD3, P4HB,
CXADR, OXSR1, FBN2, SPAG4, CHAC1, SERPINB5, SGCE, CXCL2, ATF3, DDIT4, S100A7, CA2, HACD3, CNIH4, RBP1, PDGFA, AKR1C1, IGFBP3, GJA1, SPTSSA, SEMA3C, BNIP3, RPN2, RBM26, ASS1,
TUBB2A, DERL1, SELENOP, SLC35G2, CXCL5, OAZ1, FGB, SERPINB4, BMP2, RGCC, KCNK1, LMO3, TFAP2C, CSRP2, PSD3, DNMT3B, BIRC3, ROBO1, SLC16A1, PFKFB3

Down-regulated or lower (249):
ABCA8, ABHD11, ACAT1, ACE2, ACSM3, ADD3, ADIRF, ADORA3, AEBP1, AHR, AKAP12, ALDH1A1, ALDH1A3, ALDH8A1, ALDOB, AMACR, ANKS1A, ANXA1, AOAH, AOC1, APOBEC3G, AQP1, ARHGAP29, ARHGDIB, ASRGL1,
ATP5MF, AZGP1, AZU1, BGN, BHMT, BIK, C3AR1, CAB39, CALCRL, CALHM2, CAPN2, CASP1, CASP4, CAVIN2, CCL23, CCL4, CCL5, CCR1, CD93, CETN2, CGA, CHN2, CHRDL1, CILP, CLCA1,
CLDN3, CLEC11A, CPA3, CPPED1, CPVL, CR1, CRISP3, CSRP1, CST3, CST7, CTSG, CTSO, CXCL11, CYBB, CYP3A5, DAAM2, DAB2, DACH1, DAPK1, DEFB1, DES, DFFB, DHRS2, DNAJB1, DPEP1,
DYNLRB1, DYSF, E2F2, EFEMP1, EFHD1, ELMO3, ELN, EMCN, EMP1, ENC1, ENG, EPS8L1, ERBB4, F13A1, F8, FABP1, FABP6, FAM107A, FAR2, FBP1, FCGR2A, FCGR2C, FGL2, FHL1, FLI1,
FN1, FPR3, FRMD4B, FXYD2, GAS6, GASK1B, GATM, GBA3, GIMAP4, GIPC2, GLB1L2, GLCE, GLUD1, GMPR, GPR183, GPX1, GRAMD1C, GSN, GZMA, HERC5, HIP1, HMGN4, HNMT, HPSE, HSPA6,
ICAM2, ID4, IFI16, IFI27, IFI44, IFI44L, IFIH1, IFIT1, IFIT2, IFIT3, IFITM1, IFT57, IL17RB, IL1B, IQCK, ISG15, ITGBL1, JAG1, KCTD12, KIAA0753, KLK3, KLK6, KRT18, KRT20, LACTB2,
LCP2, LDOC1, LGALS1, LGALS3, LGALS4, LMNA, LRRC17, LSM1, LTBP1, LYPD1, MAP7, MEIS1, MGP, MOK, MPP1, MX2, MYB, MYH11, MYOF, NDP, NFATC3, NKG7, NLRP3, NOS3, NT5E,
OAS1, OAS2, OLA1, ORC5, PCK1, PLA2G2A, PLN, POSTN, PPARG, PRKACB, PRKAR2B, PRUNE2, PSMB8, PTGIS, PTPRD, PTPRN2, RAMP1, RBKS, RCBTB2, RGS4, RGS5, RHOBTB1, RIN2, RNASE1, RTP4,
S100A6, SAMSN1, SERPINE2, SFRP4, SGK1, SLC14A1, SLC16A4, SLC17A1, SLC17A3, SLC35F2, SMYD3, SORBS1, SPAG16, SPARCL1, SPON1, SRGN, ST6GALNAC5, STK39, STXBP3, SULF1, SULT1C2, SYNE1, SYNM, SYT1, TARP,
TCEAL1, TCF21, TCN2, TEK, TFEC, THBS1, TJP2, TLR4, TM4SF1, TPPP3, TPSAB1, TPSB2, TRIB2, TSPAN8, TXNDC9, TXNIP, UPK1A, UQCRQ, VAMP8, VNN1, ZBTB20, ZDHHC11, ZEB2, ZNF185
